Organism: Homo sapiens
Source: Harmonizome dataset NIBR DRUG-seq U2OS MoA Box Gene Expression Profiles
Set type: drug perturbation
Association: gene-drug perturbation associations by differential expression of gene following drug perturbation
Measurement: gene expression by RNA-seq

Increased expression (104):
- KISS1 (KiSS-1 metastasis suppressor)
- ATP6V0B (ATPase H+ transporting V0 subunit b)
- RPLP2 (ribosomal protein lateral stalk subunit P2)
- RPL18A (ribosomal protein L18a)
- MYL2 (myosin light chain 2)
- TGM2 (transglutaminase 2)
- FAU (FAU ubiquitin like and ribosomal protein S30 fusion)
- SSR4 (signal sequence receptor subunit 4)
- HMGA1 (high mobility group AT-hook 1)
- RPS5 (ribosomal protein S5)
- C19orf33 (chromosome 19 open reading frame 33)
- RPS15 (ribosomal protein S15)
- LSM7 (LSM7 homolog, U6 small nuclear RNA and mRNA degradation associated)
- NNMT (nicotinamide N-methyltransferase)
- NDUFA11 (NADH:ubiquinone oxidoreductase subunit A11)
- PHPT1 (phosphohistidine phosphatase 1)
- TIMP1 (TIMP metallopeptidase inhibitor 1)
- UBC (ubiquitin C)
- APRT (adenine phosphoribosyltransferase)
- MFSD2B (MFSD2 lysolipid transporter B, sphingolipid)
- IFITM3 (interferon induced transmembrane protein 3)
- LGALS1 (galectin 1)
- RPS9 (ribosomal protein S9)
- SNRPD2 (small nuclear ribonucleoprotein D2 polypeptide)
- PFN1 (profilin 1)
- GNAS (GNAS complex locus)
- RPS21 (ribosomal protein S21)
- SAA2 (serum amyloid A2)
- LMNA (lamin A/C)
- UBA52 (ubiquitin A-52 residue ribosomal protein fusion product 1)
- MMP9 (matrix metallopeptidase 9)
- COX8A (cytochrome c oxidase subunit 8A)
- HDAC5 (histone deacetylase 5)
- MVP (major vault protein)
- ALPL (alkaline phosphatase, biomineralization associated)
- GUK1 (guanylate kinase 1)
- SYTL3 (synaptotagmin like 3)
- MT2A (metallothionein 2A)
- RPS11 (ribosomal protein S11)
- ARPC4-TTLL3 (ARPC4-TTLL3 readthrough)
- ID3 (inhibitor of DNA binding 3)
- RPL28 (ribosomal protein L28)
- TRMT112 (tRNA methyltransferase activator subunit 11-2)
- EIF5AL1 (eukaryotic translation initiation factor 5A like 1)
- FKBP1A (FKBP prolyl isomerase 1A)
- UQCR11 (ubiquinol-cytochrome c reductase, complex III subunit XI)
- RPLP1 (ribosomal protein lateral stalk subunit P1)
- RPS4X (ribosomal protein S4 X-linked)
- PSMB3 (proteasome 20S subunit beta 3)
- ROMO1 (reactive oxygen species modulator 1)
- RSPH10B2 (radial spoke head 10 homolog B2)
- GALE (UDP-galactose-4-epimerase)
- AP2S1 (adaptor related protein complex 2 subunit sigma 1)
- COX5B (cytochrome c oxidase subunit 5B)
- TSPAN4 (tetraspanin 4)
- RPS29 (ribosomal protein S29)
- KRT18 (keratin 18)
- TM4SF1 (transmembrane 4 L six family member 1)
- SCARA3 (scavenger receptor class A member 3)
- ITPA (inosine triphosphatase)
- MFAP5 (microfibril associated protein 5)
- TMEM258 (transmembrane protein 258)
- SPHK1 (sphingosine kinase 1)
- PRDX5 (peroxiredoxin 5)
- SCO2 (synthesis of cytochrome C oxidase 2)
- PTP4A3 (protein tyrosine phosphatase 4A3)
- RPL37A (ribosomal protein L37a)
- MTSS1 (MTSS I-BAR domain containing 1)
- RHOC (ras homolog family member C)
- RPL38 (ribosomal protein L38)
- AGTRAP (angiotensin II receptor associated protein)
- SCAND1 (SCAN domain containing 1)
- TMEM160 (transmembrane protein 160)
- ARL2 (ARF like GTPase 2)
- ITGB5 (integrin subunit beta 5)
- LRRC75A (leucine rich repeat containing 75A)
- COX6B1 (cytochrome c oxidase subunit 6B1)
- APOBEC3B (apolipoprotein B mRNA editing enzyme catalytic subunit 3B)
- NOSIP (nitric oxide synthase interacting protein)
- IFRD2 (interferon related developmental regulator 2)
- S100A9 (S100 calcium binding protein A9)
- TIMM10 (translocase of inner mitochondrial membrane 10)
- SCG5 (secretogranin V)
- PPIB (peptidylprolyl isomerase B)
- UBXN1 (UBX domain protein 1)
- IGFBP1 (insulin like growth factor binding protein 1)
- FES (FES proto-oncogene, tyrosine kinase)
- ZNRD2 (zinc ribbon domain containing 2)
- PSMB6 (proteasome 20S subunit beta 6)
- TMEM147 (transmembrane protein 147)
- ASL (argininosuccinate lyase)
- SRPX (sushi repeat containing protein X-linked)
- MFGE8 (milk fat globule EGF and factor V/VIII domain containing)
- IFI27L2 (interferon alpha inducible protein 27 like 2)
- ATOX1 (antioxidant 1 copper chaperone)
- HRNR (hornerin)
- PHC2 (polyhomeotic homolog 2)
- CCND3 (cyclin D3)
- POLR2I (RNA polymerase II subunit I)
- PPP1R14B (protein phosphatase 1 regulatory inhibitor subunit 14B)
- RPS3 (ribosomal protein S3)
- BAX (BCL2 associated X, apoptosis regulator)
- TSPO (translocator protein)
- GSDMD (gasdermin D)

Decreased expression (88):
DHRS2, CLU, SNAPC1, NPPB, ELAVL1, NDN, TPM1, ELFN2, PFDN1, CTCF, S100A10, CNN1, ESYT1, PRDX3, FSCN1, MAP2K1, MARCKSL1, MCM3, DPH7, EIF1, POLR1A, UBAP1, HNRNPAB, PCBP1, SMIM10L1,
XPO1, SON, ERH, KRT75, APPBP2, RHOB, SLC30A3, RBM3, MDK, TMSB4X, FEN1, PKM, SPARC, HNRNPA2B1, FOXF2, MAGEA3, ZNF480, NEFL, TBC1D14, CBX1, GSTM4, DNAJC5, WASHC2A, TBK1, ANAPC7,
PGK1, UBL4A, CHAC1, MN1, FTL, TYMS, GSN, SSC4D, DDB1, TUBB2A, DNM1, HNRNPD, GLIPR2, CYTH1, RABGAP1, TRRAP, MTHFD2, ZNF529, XPO6, ADAR, RRM2, LIF, PEX13, SFPQ, SIAH2,
COL1A1, KPNB1, L1CAM, CRYBG2, DUSP11, HNRNPH1, DDX55, AFG3L2, NCOR1, LYPD6, CREM, ASS1, CENPF

Gene set: BE-07-XF09_10uM
Dose=10uM, Neurotensin(8-13), Neurotensin Agonists targeting SORT1, NTSR2 (Novartis, 5311318)
Link: https://pubchem.ncbi.nlm.nih.gov/compound/5311318
